Organism: Homo sapiens
Source: Harmonizome dataset CMAP Signatures of Differentially Expressed Genes for Small Molecules
Set type: small molecule perturbation
Association: gene-small molecule associations by differential expression of gene following small molecule perturbation
Measurement: gene expression by microarray

Increased expression (100):
ARHGAP4, PGAP3, ASIC1, IFIT1, CLDN18, NPR3, MPZ, PLD1, APOC1, CEACAM7, MEF2D, MRTFA, FAIM2, QTMAN, GCNT3, PLCB3, ATP2A1, NOS1, NF1, KCNMB1, KCNS1, ITGB3, APP, CEND1, TPMT,
CCDC71, RIMS2, NPC1, AGBL2, ANXA2P3, POMT2, MAPK7, PCDHB6, DMXL2, PPFIBP2, C8orf44, FGL1, EFR3B, KCNQ3, SLC22A14, DICER1, TMEM8B, A1CF, ELAPOR1, SLC16A3, C1orf54, DIO2, CETN1, SPDEF, BCAT1,
FSTL3, HNF1B, FGF23, LHX3, H1-6, FLOT1, GPR137, RAB14, POPDC3, CYP2A6, ABCB8, B3GNT4, OPLAH, PCDH7, TBXA2R, SAFB, PIP5K1B, TM4SF5, ACTG2, MADCAM1, NXPH4, DUSP6, TBC1D2, NT5E, F13B,
ERG, KANSL1L, C3, GPR27, TTC38, ARTN, STMN3, COLEC12, MDM2, C1QTNF1, PRF1, THRA, HTR1E, KLHL25, OR10J1, FHL5, LAIR1, EDIL3, THNSL2, CYP26B1, TAS2R10, TAC3, PHLPP2, CLBA1, CRHR1

Decreased expression (97):
GTF3C5, CD79B, BLNK, CCZ1B, SLC47A1, GUCY1B2, KMT5A, MDM4, CUZD1, RPL23AP32, AKR1B10, HOXC5, TTBK2, BRINP2, NIPAL2, SERPINA5, PDE12, C19orf73, QSER1, RNF126P1, HERC3, SND1-IT1, GFPT2, OLFML2A, BST2,
SPINK5, PNPLA6, FAM120C, GNG4, IFI27, GNE, TMEM209, H2AC14, NKX3-2, MMP15, CDK3, ERN2, SCAI, APLP1, ZNF804A, DNAJC28, MYOZ3, PRR4, TENT5C, TAB1, MTERF4, MRNIP, CAPN15, HIRA, MBTD1,
H1-3, TRPV6, GRTP1, ELOVL2, ELOA2, TOP6BL, QPCT, VGF, SLIT2, CD8A, RPL13P5, WFDC2, CDKN2D, KLHL12, ZNF141, KIAA0319L, RHPN1-AS1, NDUFAF7, FBXL6, CLIC2, CYP4F11, IFI6, CES3, DET1, CWF19L1,
DFFB, ALPK1, CRIP1, TRPC5, RCAN3, IGFBP6, HS3ST3A1, LRRC61, ZNF551, RPGRIP1L, SMPD2, ZBTB44, NFKBIL1, ACSL4, CD302, TNFSF13, TGFBR3, BHLHE41, GPR19, ZDHHC11, IGSF1, CENPQ

Set: dobutamine-5386
